Set: GSE131887 1 V 0 DOXYCYCLINE MOUSE
Species: Mus musculus
Database: Enrichr library RummaGEO DrugPerturbations 2025
Study: GSE131887
Set type: genes differentially expressed after treatment with a drug or compound
Resource: https://rummageo.com/

Up-regulated or higher (1192):
Cdkl1, Plxna2, Ttc39a, Tlk1, Ldhb, Igf2r, Phlpp1, Klf3, Gpt2, Slc19a2, Stard4, Commd9, Glmp, Idh2, Neurl2, Twsg1, Gaa, Dcun1d4, Tollip, Rragd, Tmem254, Cpped1, Nt5c2, Mtmr6, Nol4l,
Qsox1, Slc25a3, Gdap1l1, Wwp1, Mtch2, Ncoa1, Plk3, Tsnax, Zfp106, Slc4a2, Eya1, Pip4k2c, S100a3, Atp2a2, Idh3b, Amdhd2, Usp24, Vamp8, Tlr4, Arhgap35, Acot13, Fasn, Rasal3, Dpp10, Tacc1,
Sqstm1, Adam10, Ctsa, Whrn, Rnf6, Ehhadh, Aldh18a1, Ndufa6, Rhoq, Slc25a51, Soat1, Slc24a2, Echdc1, Casp9, Vasp, Pnpla6, Ube4a, Lnx2, Patj, Klhl32, Sc5d, Scnn1b, Rabgap1, Idh1, Lima1,
Wdr17, Vps26c, Nckap1, Dhcr24, Mars1, Jakmip2, Lrp10, Diaph2, Bhlhe40, Aco1, Fdft1, Fundc2, Ube2q1, Rps27a, Tcp1, Insig2, Tmem41b, Eif5a2, Tspan8, Acer3, Entpd5, Cacna2d1, Iars2, Kcnip3, Mindy2,
Rgs7bp, Renbp, Grina, Pcdh20, Smyd2, Atp1a3, Fgf12, Epha7, Chchd10, Ldb2, Dgcr2, Crb1, Napa, Trio, Aga, Abce1, Laptm4a, Fam171b, Nrk, Tsc22d1, Irf2bp2, Fam91a1, Tat, Stk17b, Galc,
Ptprm, Hspa9, Aftph, Atp6v1a, Pitrm1, Herpud2, G6pdx, Tmem106b, Ppp2r3a, Ddx3x, Kcnip1, Acsl4, Scpep1, Dsel, Tmod1, Phgdh, Unc45a, Hsd17b4, Gars1, Dtx3, Fosb, Slc25a5, Acss2, Npas4, Man2a1,
Dtna, Bmp2k, Actg1, Plbd2, Vps29, Prxl2c, Crebrf, Hexa, Rspo1, Slc35a5, Srf, Fam50a, Lss, Pstpip2, Atp6v1e1, Ift46, Rhpn2, Gpr137b, Ppm1l, Asic1, Tanc1, Chst1, Ate1, Smim24, Psme4,
Sumf1, Fstl5, Xpot, Acsf2, G6pc2, Rnf141, Zfp36, Mysm1, Got1, Sorcs1, Gga2, Dock9, Arl8a, Ccdc127, Coxfa4, Mboat2, Psap, Neurl1a, Npc2, Abcc1, Wwp2, Gria2, Scml4, Pcdh7, Pld3, Apeh,
Hps1, Hsd17b12, Slc38a7, Get3, Abcb6, Slc25a1, Sacm1l, App, Washc1, Dusp1, Sack1g, Mboat7, Glis3, Gnpda1, Mgat5, Lgals3bp, Api5, Tbc1d20, Prxl2b, Btg2, Dnase2a, ZNF189, Gyg1, Iapp, Slc22a23,
Ppfibp1, Uqcrh, Scg5, Wdfy1, Atg9b, Atp6ap1, Ppp1r15a, Cltrn, Cyb5b, Cers4, Glul, Nploc4, Sord, Lmbrd1, Washc5, Zmiz1, Fos, Tff3, Adgrg1, Apoe, Chmp4c, Slc18a1, Rbms1, Sdcbp, Creg1,
Srpk2, Abcc4, Msmo1, Atraid, Slc49a4, Cystm1, Wdr1, Nt5c, Cpt1a, Fam135b, Tnpo3, Tmem192, Fmo2, Aars1, Fads1, Shc2, Rap1gap2, Rundc3a, Prelid3a, Uvrag, Rabgap1l, Cerk, Mapk12, Esrrg, Ostm1,
Agfg1, Gk5, Cln5, Immt, Mtmr3, Utp15, Entrep3, Retreg1, Iars1, Ptpn4, Thoc5, Sytl4, Tspan15, Lamp1, Pes1, Tfdp2, Siah2, Tmx4, Myo7b, Nr4a1, Vac14, Klf11, Arid5b, Sars1, Larp1,
Pls3, Wdr75, Cd63, Igfbp7, Rasd1, Impact, Chac1, Skap1, Hexb, Sgip1, Elovl4, Slc25a4, Erlin2, Il18rap, Cln3, Wdr81, Hmgcs1, Ubn1, Tpp1, Atp7b, Gabarap, Dab1, Ghitm, Rragc, Rab3gap1,
Nit2, Sema4a, Grn, Kdm7a, St6gal2, Atp6ap2, Rarb, Vps18, Sucla2, Wbp2, Tmem131, Sez6l, Npepps, Spocd1, Ppargc1a, Relch, Mtus1, Jcad, Trappc10, Arl15, Man1c1, Ndel1, Wsb2, Gmnn, Rdh13,
P2rx4, Stau2, Coprs, Tgfbr3, Tbc1d17, Dbi, Mthfr, Tbc1d8, Rere, Ankrd34c, Snx21, Ctns, Egr2, KIAA0930, Pus10, Sqle, Ogdhl, Lap3, Dock10, Orai2, Elovl5, Chp1, Tor3a, Nampt, Snap91,
Atf7ip, Atp6v0b, Hdlbp, Dnajc13, Pklr, Tspan13, Rab1a, Ube2o, Srd5a1, 4833439L19Rik, Emp2, Cadm2, Timm8b, Rwdd3, Pik3r3, Ctsd, Ndrg3, Bri3, Ndrg4, Kcnab3, ADH1C, Ap1b1, Atp5f1b, Rdh11, Cbx8,
Rap1gds1, Cops3, Rabep1, Ppp3r1, Pgd, Ide, Pikfyve, Gabrb3, Txnrd1, Hddc2, Slc26a3, Lpin1, Pphln1, Arsa, Sertad2, Boc, Hsph1, Usb1, Ubap2l, Slc35h1, Ctxnd1, Ppp2r5b, Usp32, Rab34, Kcnk16,
Tom1l2, Wls, Sdhd, Cast, Mtnr1b, Hook1, Fbxo44, Txndc17, Acsl1, Srebf2, Lgr4, Champ1, Ndrg1, Frmd6, Nup93, Dazap2, Cxcl16, Aff4, Slc39a6, Trp53inp1, Lgi2, Vps35, Sgpl1, Hpgds, Efcab14,
Cyp51, Ttyh2, Plxnb2, Slc1a5, Ddx5, Coro1b, Slc1a2, Hps4, Cnnm2, Trappc3, Large1, Lpcat3, Aldh1l1, Socs5, Ppm1b, Pcdha10, Trim37, Zwint, Sirt2, Stx3, Nrsn1, Pdcd10, Epm2aip1, Mcl1, Dhcr7,
Pdlim5, Enpep, Jak1, Atf4, Apbb2, Pip4p1, Hmgcr, Shc1, Pip5k1b, Tmem178b, Ubr3, Nqo2, Vma12, Man2b1, Mapt, Mapk8ip2, St8sia1, Gdap1, Smpdl3a, Txlng, Clstn2, Clcn5, Atp6v1g1, Bcr, Minpp1,
Siae, Kcnab2, Smim14, Myo1c, Depdc5, Siah3, Fnip1, Wdr12, Vps41, Galnt13, Fads6, Hsbp1l1, Pank3, KIAA1217, Lhx1, Sptbn4, Zfp91, Pdcd6ip, Ldlr, Rtn4, Lpl, Gabra4, Acox1, Urod, Ly75,
Snca, Wdr35, Smcr8, Coro7, Snx30, Ccng1, Mfhas1, Emc4, Ndnf, Rfc1, Hbs1l, Smyd3, Heatr3, St13, Sptbn1, Rcan2, Scamp1, Dnajc15, Usp25, Bicdl1, Mafk, Ahcyl2, Psat1, Atp6v1h, Pwp2,
Cacul1, Stx17, Atxn1, Glyr1, Trpm7, Atp5mc3, Ubxn6, Gpalpp1, Oxr1, Atrnl1, Fxyd2, Slc25a13, Atp1b3, Cul1, Trappc8, Btg1, Lcorl, Comt, Ltap1, Dusp18, Bpnt1, Arhgef6, Naga, Cc2d1b, Idi1,
Atp6v1f, Uts2b, Mthfd1, Snx8, Adnp2, Mrpl45, Apob, Nmt2, Drd1, Kcnip4, Otp, Mrpl36, Hectd3, Gc, Gcat, Svip, Fdps, Commd10, Pcdh10, Cib1, Elf1, Tacc2, Tinagl1, Slc35g1, Ap3d1,
Entrep1, Rreb1, Armcx3, Otub2, Abi1, Megf9, Nkiras2, Traf3, Got2, Pyurf, Ociad2, Syt14, Pcdha12, Cd24a, Rnf157, Mfn2, Psenen, Ptrh1, Cog7, Pcyt1a, Dgka, Tmf1, Slc38a2, Slc25a12, Slco2a1,
Insig1, Stat5b, Dio1, Zfand5, Hps3, Fbxl4, Acsl6, Mrtfb, Atp6v0d1, Tmem33, Fam217b, Fam53c, Cox7b, Ppp1r15b, Jun, Cstb, Six4, Cds1, Comtd1, Stom, Rnasek, Stxbp1, Mmut, Tmem123, Gas6,
Folr1, Nudt12, Tspyl5, Jade2, Polr3f, Speg, Commd4, Nars1, Nhp2, Hspd1, C1qbp, Hmox1, Cd200, Gns, Syp, Zfp503, Egln3, Acaca, Ucn, Arrb1, Ctsl, Slc35f6, Rnf181, Atf6, Vps26a,
Lrrc58, Mtmr7, Mip, Cox7a2l, Mfap3l, Ttc39b, Slc7a3, Slc7a1, Slc7a2, Pcdha8, Hsd17b11, Epb41l4b, Ninj1, Myo10, Fam184b, Slc35f5, Mtmr10, Tbc1d9, Tfrc, Ppm1h, Fhip1a, Zc3h12c, Mgat4b, Uap1l1, Ddx21, Tnfrsf9, Tmem151a,
Arsb, Rnf115, Lamp2, Ttc3, Cngb3, Pdlim1, S100a4, Cpeb1, Prps2, Spire1, Vps35l, Sigmar1, Nap1l5, Cbr1, Rad9a, Klf13, Arl2, Epg5, Gprc5c, Lnp1, Actn2, Prkaa2, Peli3, Snx10, Atp11b,
Slc40a1, Sgsm3, Sgcz, Clcn3, Gnl3l, Pcyt2, Lrpprc, Atp6v1c1, Cuta, Rps6ka3, Ppp1r10, Efr3a, Ttc7b, Gusb, Fbxl5, Slc7a11, Larp4, Gnl3, Arl8b, Exph5, Gramd1c, Kif21a, Hdac6, Litaf, Stt3b,
Arid2, Galk2, Septin3, Enah, Plekhb2, Itm2a, Aldh1l2, Ptp4a2, Gtf2h1, Eif4g1, Inpp4a, Qpct, Phyhip, Dnm3, Kank1, Slc31a1, Sec14l1, Arhgap44, Laptm4b, Trnp1, Esd, Zdhhc2, Rida, Dusp3, Retreg3,
Tnk2, Tppp, Map1lc3b, Pnpt1, Nrp2, Mcm4, Lipa, Rgs7, Plekha1, Slc6a19, Rnf13, Akap12, Atp13a3, Spg11, Blnk, Slc38a6, Grpel2, Mroh1, Atp6v1b2, Gosr2, Shmt2, Trappc2l, Synpo, Grk5, Kidins220,
Clrn3, Fn3k, Sh3d19, Afdn, Thbd, Kifc3, Smim26, Btbd10, Chic1, Trpv2, Bex2, Madd, Tcn2, Lamtor5, Cyfip2, Erc2, Rab7, Cnnm1, Satb1, Wwox, Chmp3, Adgrl3, Micu1, Gnptg, Nipal1,
Ifngr1, Chi3l1, Klhl24, Adi1, Prag1, Pdp2, Scg2, Fads2, Zdhhc6, Nceh1, Cntn1, Rlim, Itprid2, Map3k15, Atp11a, Mfsd11, Man1a, Nbl1, Plpbp, Ptdss1, Snx12, Pmvk, Stam2, Vps33a, Manea,
Kif1a, Clcn6, Polr1a, Lcp1, Pparg, Dpp7, Rmnd5b, Opa1, Dram2, Scrn1, Srxn1, Rab39b, Nkx3-1, Yif1b, Rrn3, Tcf24, WASHC2C, Yes1, Gtf3c3, Cyth3, Spmip3, Sema3c, Samd4, Ahcyl1, Rufy1,
Slc35b4, Lactb2, Fabp3, Glo1, Sphkap, Mxi1, Ypel5, Atxn10, Enpp2, Zdhhc13, Maff, Erich6, Abcd3, Slc7a8, Ccdc22, Slmap, Dennd4c, Pcsk9, Pik3r1, Manba, Rps28, Sv2a, Ccdc86, Srsf5, Eno2,
Eef1a2, Dynll2, Fuca2, Stmp1, Mfsd1, N4bp2l1, Cdh7, Slc38a4, Itgav, Pik3ca, Hs1bp3, Mgarp, Suclg1, Papss2, Susd4, Tbc1d22a, Hebp2, Clcn4, Reln, Degs1, Slc25a39, Yars1, Sfxn1, Itgb1bp1, Tmem19,
Abhd14b, Zfp667, Ranbp6, Slc6a15, Dennd2b, Asb13, Rufy3, Tle3, Lonrf1, Pfn2, Tshz1, Ctdsp2, Ctsz, Tmem144, Plaa, Pnrc1, Rab22a, Herpud1, Slc12a7, Cuedc2, Cars1, Ppp1r3d, Usp6nl, Bloc1s6, Fzd6,
Tacr1, Parva, Fig4, Pdhb, Ca5b, Mien1, Nefm, Slc25a44, Elovl1, Alg1, Tkt, Tm4sf4, Slc1a4, Homer2, Cpd, ZNF317, Asap1, Pomgnt2, Rragb, Mrps6, Pcdhb15, Copb1, Selenok, Atp4a, Atp6v0a1, Rnft1,
Aldoc, Sh2d4b, Flcn, Sephs2, Ccn4, Prdx1, Kbtbd2, Pdxk, Stx7, Slc7a14, Ncoa7, Slc8b1, Me1, Bbx, Galnt12, Cpeb3, Ddit4l, Mreg, Lonp1, Bdh1, Ncor1, Vps8, Atp6v1d, Tceal5, Pdzrn3,
Rab11fip2, Taf2, Rorc, Rnf152, Fbxo10, Elovl6, Arfgef2, Ube3c, Tgs1, Ctse, Eea1, Frmpd4, Poldip2, Brip1, Klf6, Irak4, Fuom, Zyx, Cd164, Prkacb, Tmod2, Smoc1, Cobll1, Snx2, Taf6l,
Trak2, Magi2, Slco3a1, Ppt1, Serinc5, Tnr, Tgfbr1, Fam76a, Ank2, Ctsb, Rabepk, Slc68a1, Amot, Mpc1, Utrn, Pkn1, FTL, St18, Slc12a2, Atp6v0c, Ankrd28, Arhgef16, Irs2, Cox10, Gabarapl1,
Mfsd2a, Pafah2, Pcmtd1, Epha5, Orai3, Pepd, Vegfb, Hadh, Rrp12, Cltc, Rnf185, Qdpr, Kcnh7, Vps11, Slc44a1, Trp53inp2, Zxdc, Anks4b, Sntb2, Hipk3, Lrrc42, Chaf1b, Fam234a, Ptpn21, Cadps,
Stat6, Arl5a, Gstt1, Tmsb4x, Atp6v0e, Tom1l1, Flot1, Pten, Galr1, Cry1, Hapln4, Coq10a, Tex264, Hexim1, Abhd15, Nr1h4, Stard7, Tom1, Slc25a36, Noct, Slc16a10, Myo18a, Epb41l3, Hbegf, Cracd,
Ifngr2, Nsdhl, Polr3k, Ca13, Plin2, Dpp4, Phf10, Slc6a9, Plpp6, Sema6a, Asah1, Lpgat1, Rnase4, Rev3l, Gspt1, Wdr7, Lpar2, Ptprr, Hook2, Gdf11, Ppif, Pck2, Mfn1, Enpp5, Tlcd1,
Marchf8, Prkcd, Pou6f1, Arhgef12, Mkrn2os, Arih2, Dgke, Armcx1, Arhgap5, Hspa4l, Pacsin1, Avl9, Usp38, Vps50, Pi4ka, Prox1, Atp5f1a, Plppr4, Ptp4a1, Spg21, Arhgap12, Mvd, Dpysl5, Slc26a1, Ro60,
Crat, Fam117a, Mims2, Rsrp1, Lamtor1, Osbpl1a, Ankrd44, Tmem135, Mospd2, Tex15, Sh3gl2, Lct, Snrk, Tnks2, Ccdc91, Hsd17b7, Asns, Stx4a, Ntm, Chmp1a, Fbxo25, Creb3, Cntrob, Prkx, Mcoln1,
Prxl2a, Slc17a6, Gsk3b, S100a10, Nuak1, Iah1, Ccdc93, Tmem256, Tmem126a, Gatm, Scly, Ints3, Fhl1

Down-regulated or lower (1321):
Ska1, Haus8, Dpagt1, Gpt, Cenpw, Cep89, Bhlha15, Uhrf1, Ntng1, Mttp, Necab3, Epha2, Kif11, Cnih2, Cnot6, Arhgef39, Hnrnph1, Mgme1, Mybl2, Fam20a, Kcnh1, Mboat1, Prokr1, Ivns1abp, Polr2a, Cck,
Igfbpl1, Uap1, Ptpre, Mb, Fancd2, Fam110a, Creb3l3, Adipoq, Meiosin, Shcbp1, Xrcc1, Adamtsl2, Usp21, Hnrnph3, Polg2, Sass6, Zc3hav1l, Sugp2, Itga6, Rpgr, Pbx2, Cnot3, Cpn1, Senp1, Diaph3,
Fads3, Wdr76, Etv1, Col20a1, Spag5, Ddx39b, Myl9, E2f8, Tra2a, Klf17, Adcy7, Mss51, Btbd2, Mad2l1, Ttll9, DYNLT2, Dpysl4, Vwa7, Samd1, Syt13, Slx4ip, Cntn2, Taf4, Cdc6, Niban1,
Zc3h3, Ctcf, Rbfox2, Dis3, Prdx4, Htr3b, Slc38a10, Cacfd1, Has3, Sytl2, Ticrr, Lrrk2, Kif15, Itpr3, Astn2, Catsper2, Dll4, Wfs1, Aif1, Nectin4, Cenpu, Rap1b, Il18bp, Pmaip1, Arhgap19,
Slc15a2, Mdc1, Tbc1d16, Col1a1, Mcph1, Rhoc, Hoxb1, Cenph, Exog, Prrc2a, Prr12, Plekha2, Rcn3, Pfn4, Ncapd2, Slc35e1, Irak1, Gpsm1, Ikzf1, Map1a, Syce1l, Xrcc6, Npm3, Sv2c, Actn4,
Saxo6, KIAA1755, Taf6, Exoc6b, Suv39h2, Cnpy4, Frmd4a, Parp9, Smc1a, Pnma5, Ptprn, Rrm2, Trim66, Il22ra2, Cdin1, Acsl5, Gnas, Knl1, Lca5l, Zcwpw1, Hnrnpa1, Rnaseh2a, Fbxo42, Dtl, Haus5,
Grp, Plscr3, Zfp277, Plekhg1, Zranb3, Col18a1, Mtcl1, Ybx2, Cdc26, Cep78, Spout1, B4galt3, Add1, Ncaph2, Clk2, Fxr2, Pdss1, Jpt1, Isl1, Plat, Fat1, Tdrkh, Creld2, Hyal4, Pclaf,
Ulbp1, Btbd8, Calml4, Zgrf1, Pak3, Cbarp, Acly, Dyrk4, Plpp5, Bpifb6, Ncam1, Actl6b, Pde5a, Rpp25l, Mzf1, Trp53, Cfap96, Exosc2, ZNF251, Drd5, Sez6, Tbcb, Clk3, Fam219a, Mutyh,
Smc1b, Zfp516, Pitpnm1, Rcn1, Lmo7, Sct, Phldb1, Cryba2, Maged2, Sgo1, ZNF25, Cadps2, Mcc, Sez6l2, Myh9, Mbl2, Hmgn2, Synj2, Matcap1, Per2, Erfe, Rfc5, Pigf, ZNF782, Pkp1,
Slc39a8, Chid1, Dcc, Ppm1g, H1f1, Cep41, Rasl11b, Mamdc2, Ppp2r1a, Fzr1, Septin1, Ctc1, Cbfa2t3, Mettl14, Kdm2a, Cdc25b, Pla2g4b, Ptx4, Chtf18, ZNF395, Arhgef2, Atat1, Bcl7c, Nptxr, Espl1,
Kcnj11, Selenoh, Ptprz1, Tssc4, Ndst4, Six3, Cnksr1, U2af1, Aopep, Trim41, Plp1, H3c13, Brsk1, Rpia, Fubp1, Nucb1, Insrr, Pde4b, Ddx50, Obscn, Fbxo43, Ankrd22, Myg1, Tmpo, Drg1,
Pdcd7, Cd83, Kctd12, Trerf1, Spire2, Dnmt1, Plod3, Arhgap33, Ascl2, Igsf10, Sstr5, Tns3, Cblb, Fam227a, Dsc3, Nsmce1, Ccnd2, Glt8d2, Tek, Snrpd1, Wnt1, Arsg, Dpf3, Ccdc134, Trak1,
Recql, Fsbp, Irf3, Pyroxd2, Sclt1, Eif3d, Arhgap36, Nanos1, Otop3, Pear1, Sin3a, Antxr1, Pdzk1, Baiap3, Smurf2, Adarb2, Spred2, Rad51ap1, Gpc4, Cyren, Iqcc, Mrpl13, Eml1, Rassf7, Ankrd54,
Nde1, Ice2, Pa2g4, Zc3h18, Ctnnal1, Crabp2, Uba5, Cdca5, LOC728392, Dlg4, Zbtb8a, Pbx4, Rasgrf2, Prrt2, Pdlim7, Lmnb2, Efna2, Slc16a6, Afap1l2, Mmp17, Csrnp2, Fgfr4, GZMH, Ppm1m, Mettl16,
Vezt, Nectin2, Bcl6b, Mmp15, Rasgef1c, Syt9, Dck, Tmem260, Ano4, Lepr, Carmil2, Fam193a, P3h1, Gadd45g, Cep55, Kif2c, Fen1, Usp11, Rtel1, Rprd1b, Ilf3, Comp, Terf2, Sart3, Ganab,
Ttyh1, Mcm10, Nid1, Cpsf6, Arnt2, Pdlim3, Zfp41, Tbc1d22b, Gins3, Phc2, Dhrs13, Msh5, Casc3, Stard13, Smad9, Slc29a4, Msantd2, Atad5, Osbpl7, Nfya, Cep112, Bach2, Ssr2, Atxn7l2, Zfp639,
Tmem107, Hmgn1, Plk1, Dcaf15, Mycl, Tmem132a, Snx22, Lmnb1, Matk, Hrh1, Asf1b, Zfp207, Macroh2a2, Tpm1, Fscn1, Traip, Gpaa1, E2f7, U2af2, H1f8, Cenpm, Dusp7, Nusap1, Spdya, Slc25a22,
Erp29, Noxred1, Hfe, Iqcg, XNDC1N, Rab27b, Gdnf, Capn15, Fkbp5, Rbp4, Exo1, Mical1, Ss18, Sdf2l1, Cdca2, Aim2, Phf21b, Map6, Fignl1, Rbm20, Ulk4, Pknox1, Sorcs2, Upf3a, Col2a1,
Ern1, Fgf17, Gli2, Fgfr2, Gcc1, Spem1, Bscl2, ZNF566, Gng12, Parp8, Fam163b, Slc27a5, Nacad, Kctd20, Cdk2, Meltf, Tmem258, Trpm5, Hmgb1, Ccn1, Hyou1, Top1, Stt3a, Gins1, Ska2,
Zcchc18, Vgll1, Tmem145, Sox8, Dtx2, Dtx3l, Strn4, Vwa5b2, Mcm8, Kif7, Tns2, Nuf2, Iqck, Fev, Rnpc3, Myh7b, Fbp1, Rexo5, Pnma8a, Syngr4, Hint2, B3gnt3, Ciart, TP63, Fbxo5,
Sh3gl1, Slc18a3, Otud5, Mylip, Clasrp, Calca, Mark2, Cfap184, Rbl1, Aard, Tcp11, Lcat, Fam174b, Amhr2, Cpne5, Luc7l3, Cpe, Srsf7, Pou3f1, Pyy, Mbd4, Lcp2, Ppp5c, Astn1, Dpf1,
Snrpe, Selenow, Ndc80, Clk4, Dcbld1, Gpx3, Ccl28, Ccna2, Pcif1, Stau1, Sun2, Pdyn, Rfwd3, Tk1, Spz1, Myo16, Tex13b, Banp, Prex1, Gcg, Zfp423, Kif23, Gprc5b, Trafd1, Ankrd37,
Usp10, Def8, Dnah2, Derl3, Aurkb, Nrm, Cep72, Cdh24, Defb36, Bicra, Pax2, Ufc1, Edem1, Igsf8, Mea1, Gab2, Cks1b, Alk, Pdia5, Nsg1, Cep68, Armc2, Nmral1, Sipa1, Cracdl,
Bub1b, Hmgb3, Mrc2, Recql4, Igfbp4, Lipe, Rassf3, ZNF688, Itih3, Kif21b, Kpnb1, Tmem163, Il20rb, Dtymk, Tcaim, Emc1, Gdi1, Rmi1, Izumo4, Wipi1, Hrob, Spred1, Spag1, Col1a2, Gtpbp1,
Sntb1, Slc38a5, Mms22l, Ddx43, B3galnt2, Ankdd1a, Adamtsl3, Cenps, Gpx1, Ficd, Psmb9, Rnf31, Phrf1, Sstr3, Cad, Dpy30, Stk38, Gpr173, Ahi1, Nptx2, Pde10a, Atp23, Plk4, Nr1h3, St8sia6,
Pde1c, B4galt2, Clk1, Bcl3, Kdm5b, Chrna4, Arvcf, Sec61a1, Nmu, Ap1ar, Limk1, Fitm2, Pmf1, Hr, Odc1, Usp29, Ebpl, Cbx2, Pcbp4, Srp14, Aaas, Rfc2, Ints5, Cfap144, Acap1,
Serping1, Adamts6, Trim36, Ldb1, Pcsk1, Angptl8, Rhbdd2, Slc27a3, Mphosph9, Afap1, Skp2, Cd53, Gadd45b, Ccl25, Neil3, Skil, Kcnk18, Smpd3, Ptpa, Odaph, Smarcb1, Rusf1, Dnah17, Sbk1, Pde7b,
Grk6, Ppat, Mical2, Gart, Crip2, Rasgrf1, Cdh4, Lyrm2, Pde9a, Eme1, Stk16, Tpx2, Lmx1a, Arhgef1, Kcna3, Fbxo48, Ngfr, Naprt, Lsm3, Rcc1l, Cyp24a1, Ngb, R3hdm4, Tmem182, Drc4,
Dlk1, Cenpk, Plcb3, Tmem278, Upp1, Sdf4, Mthfsd, Rgs16, Rad54l, Safb2, Adora2a, Tmem229b, Gpd2, Mapk14, Mxd3, Ccnl2, Carhsp1, Tex14, Celf5, Gbx1, Tle6, HLA-DOB, Lime1, Npnt, Dspp,
Rad54b, Nsl1, Spc24, Tcp11l2, Emd, Plxnc1, Mis18a, Dbx1, Ccdc112, Zfp185, Itgb1, Plk2, Ing1, Dusp10, Lmo4, Pxmp2, Scn9a, Gpr153, Evpl, Npas2, Stx16, Prkar1a, Shisal1, Ptprh, Erlin1,
Tmem80, Kirrel2, Brinp2, Incenp, Ddr1, Phactr1, Dpf2, Itga5, Ssr1, Rhno1, Clspn, Lpcat2, Ift38, Myh15, Klhdc7a, Pdia4, Inpp5f, Nxf1, Parp1, Meaf6, Dnai4, Anxa4, Vwc2, Ddost, Dbn1,
Mki67, Thbs3, Grk3, Lfng, Mns1, Cabp1, Kdelr3, Manf, Ttc22, Fxn, Col13a1, Npy2r, Enkd1, Nt5dc2, Areg, Timeless, Nup85, Trh, Plekhg6, Timp2, Mamld1, Maml1, Samd14, ZNF605, Selenon,
Blmh, Kmt5b, Fn3krp, Cdcp2, Tent5b, Dip2b, Krt27, Mylk, Fxyd5, Cacnb1, Gtse1, Rnf144b, Enpp6, Cyp4x1, Stard6, Slc16a12, Gmppb, Ccdc184, Plec, Anxa6, Thap2, Grin2c, Dnah9, Ttbk2, Ttk, Tigd3,
Ncaph, Gpr50, Cenpt, Col27a1, Arhgap31, Chst11, Nin, H2az2, Chst8, Nrip3, Dctn1, Pfkfb3, Ift122, Nxn, Hsd11b2, Gpr179, Ttn, Dll1, Cacna1s, Dpysl3, Pigl, Tafa1, Asb4, Kndc1, Rad51c,
Rpn2, Wrap53, Dcdc2b, Brip1, Sephs1, Mpdu1, Igf2, Sdk1, Tuba1b, Pirt, Phc1, Spg7, Cenpa, Nup107, Pdia6, Nrbp2, Anp32e, Fkbp2, Zcchc3, Dhfr, Rnase12, Dido1, Pogz, Creb3l2, Mast1,
Tmem240, Cenpe, Utp11, Atg16l2, Nsmf, Fus, Ackr5, Sirt4, Smarcc1, Mdp1, Cirbp, Notum, Prkab2, Bok, Poli, Leng1, Kif22, Castor2, Map2k3, Tchp, Pou4f1, Dhodh, C1qtnf1, Anapc7, Map1s,
Mis12, Prr11, Faap100, Unc5d, Rapgef4, Grk2, Hjurp, Stac2, Pold2, Harbi1, Rtkn2, Senp7, Slc25a25, CCT8L2, Fam3d, Ksr1, Mlec, Rad18, Trim28, Nup160, Rbm39, Msl1, Slc29a1, Ccdc9, Piezo1,
Chrnb4, Klc2, Fmnl3, Pnma8b, Prss53, Efcab5, Ak5, Psd, Il11, Azgp1, Cldn11, Ppp1r18, Pias3, Ros1, Ppp1r26, Dlx2, Camk2a, Sec24d, Sox13, ZNF180, Lsm14b, Slc17a2, Esx1, Srrm1, Barhl1,
Stk11, Smagp, Card10, Mcm5, Nol6, Eri1, Hirip3, Lsm7, Elapor1, Caml, Nop56, Stmn1, Ece1, Myo1e, Aptx, Peg10, Casp8, Plekhg4, Txnip, Ntrk1, Shisa9, Atp2b2, Cdr2, Necab2, Casp7,
Trim38, Nherf4, Slc25a11, Nckap5l, Cep95, Hdgfl3, Cdca3, Edar, Rfx2, Gen1, Gltp, Dna2, Fgd4, Crem, Pxdn, Tap1, Racgap1, Rfx1, Hcrtr2, Suox, Wdr41, Mllt11, Col6a3, Sh2b3, Mov10,
Srrt, Sdk2, Rcor2, Pask, Syt5, Zfta, Ppib, N4bp2, Pde6a, Parp2, Prmt7, Haus7, Ttc28, Zfp326, Dnajb4, Polh, Rad51, Hnrnpr, Gnb2, Nfkb2, Hsp90b1, Actr5, Scmh1, Ank, Chrna3,
Gsg1l, Zeb2, Tyms, Bmp1, Ipo9, Dmbx1, Gpx2, Rrm1, Il5, Kitl, KIF4A, Psmb8, Slc2a3, Pcolce2, Gnao1, Pbrm1, Trim46, Mak, Cox16, Ptov1, Trim17, Kif18b, Eif4a3, Zcchc24, Mnmip1,
Tspan12, Ckap2l, Sall4, Fam161b, Pla2g10, Chaf1a, Cldn19, Sele, Prps1, Mtcp1, Foxb1, Ptpn9, Slc38a1, Xrra1, Aatk, Iqch, Mapk10, Cep131, Ltbp3, Ppt2, Ptprj, Suv39h1, Pkmyt1, ZNF839, Prpf40b,
Prph, Xaf1, Tbxa2r, Cgas, Aplp1, Cflar, Pspc1, Hes5, Dcp2, Rangap1, Dlgap5, Troap, Ssr4, Melk, Daam1, St3gal1, Ipcef1, Anapc2, Tm6sf1, Nsd2, Chgb, Apbb1, Ckmt2, Caskin2, Bcar1,
Cdhr5, Cxcl13, Krtcap2, Tedc2, Oat, P4hb, Chd5, Cacna2d3, Trpc5os, Psmc3ip, Slit3, Tbl2, Cpa2, Fam111a, Mapre1, Nrcam, Dvl3, FCGR1A, Samd5, Ntrk2, Igsf1, Muc19, Brd3, Camta1, Sh3kbp1,
Gmnn, Ptprd, Bend7, Smad7, Rbm10, Slc25a42, Ranbp3, Aunip, Vkorc1, Lamc1, Selenom, Mroh7, Usp42, Smtnl2, Acer2, Ccdc186, Nasp, Tasor, Dsn1, Prpf4b, Htr1d, Amotl2, Ankle1, Stk35, Slc43a2,
Pou2f2, Ccdc33, Spata13, Slc14a1, Tgfa, Zfp523, Cntln, Sra1, Crybg1, Fnbp1l, Smarcc2, E2f2, Pappa2, Sulf2, Uggt1, Xylt1, Ero1b, Eps15l1, Prkag2, Gramd1a, Acot7, Bora, Haghl, Samhd1, Fam151a,
Lrrc32, Ttc9b, Flt3l, Foxm1, Top2a, Map3k6, Endov, Adcy2, Pik3r6, Tmed3, Marcksl1, Dlx1, Arhgef19, Rprd1a, Exoc7, Pla2g4c, Smtn, Naa10, Cdk1, Ecscr, Mmd2, Pdcd4, Synpo2, Thbs2, Tspan7,
Itfg2, Slbp, Cdk5rap3, Zswim3, Colec12, Rph3a, Duoxa1, Gemin6, Cep152, Aldh7a1, Mcoln2, Rgs9, Tardbp, Rin3, Hmg20b, Ppp1r13b, Scml2, Pbk, Nrxn2, Ttyh3, Plagl1, Grik5, Cdh23, Brca1, Nudt1,
Mb21d2, Zfp335, Gopc, Gabpb1, L3mbtl1, Cep57l1, Fibcd1, Cenpp, Cish, Xdh, Herc3, Lmntd1, Myo15b, Rassf5, Birc5, Fam53a, Pofut2, Luc7l, Prc1, Esyt3, Yipf2, Kif18a, Cnpy2, Crhr1, Gck,
Mad1l1, Gtf3c5, Polq, Nat8l, Usp49, Lrp5, Nnat, Ston2, Jak3, Osbp, Thoc7, Plxnb1, Tppp3, Dcx, Parp14, Simc1, Zfp287, Zap70, Oxtr, Hey1, Tmem39a, Kcnk9, Tet1, Zfp217, Exosc8,
Slitrk6, Ostn, Gpx7, Secisbp2, Ppp1r14b, Dennd2a, Zfp512, Maged1, Myb, Tlcd3a, Dhrs2, Atp9a, Ttr, Prmt1, Kpna7, Larp7, Ckap4, Crispld2, Syt11, Cdc45, Tacc3, Atp10a, Tubb4a, Cdca7, Lrpap1,
Agbl3, Zwilch, Hap1, Fetub, Mertk, Neo1, Pabpn1l, Cbs, Rcc1, Pdxp, Shisa2, Sptan1, Ccnf, Fdxr, Sapcd2, Gip, Evl, Myh4, Cenpn
